CPC008 HT29 6H-ncgc00242335-01-10.0
Homo sapiens, Enrichr library LINCS L1000 Chem Pert

Set type: genes differentially expressed after treatment with a drug or compound
Resource: https://clue.io/

Up-regulated or higher (28):
- ADH5 (alcohol dehydrogenase 5 (class III), chi polypeptide)
- AKAP8L (A-kinase anchoring protein 8 like)
- ALDOB (aldolase, fructose-bisphosphate B)
- AMT (aminomethyltransferase)
- AMZ2 (archaelysin family metallopeptidase 2)
- ASPH (aspartate beta-hydroxylase)
- BCLAF1 (BCL2 associated transcription factor 1)
- BSPRY (B-box and SPRY domain containing)
- CCR9 (C-C motif chemokine receptor 9)
- COL11A2 (collagen type XI alpha 2 chain)
- DICER1 (dicer 1, ribonuclease III)
- FAM149B1 (family with sequence similarity 149 member B1)
- FOXC2 (forkhead box C2)
- GPC1 (glypican 1)
- HDC (histidine decarboxylase)
- HSP90B1 (heat shock protein 90 beta family member 1)
- HSPH1 (heat shock protein family H (Hsp110) member 1)
- IGHM (immunoglobulin heavy constant mu)
- KLHL21 (kelch like family member 21)
- MELK (maternal embryonic leucine zipper kinase)
- MNAT1 (MNAT1 component of CDK activating kinase)
- PHGDH (phosphoglycerate dehydrogenase)
- POLG2 (DNA polymerase gamma 2, accessory subunit)
- PTK2B (protein tyrosine kinase 2 beta)
- RITA1 (RBPJ interacting and tubulin associated 1)
- SH3BP5 (SH3 domain binding protein 5)
- SPPL2B (signal peptide peptidase like 2B)
- ZNF586 (zinc finger protein 586)

Down-regulated or lower (18):
AARS1, ATP2A3, AURKA, BCAR3, CRYZ, DCAF11, DNAH6, GFAP, IFT74, IFT81, ITPR1, LMO4, NOS3, NPR2, PPIA, PPP6R1, TALDO1, TANC2
